Gene set: Nitrazepam-310 mg/kg in CMC-Rat-Liver-5d
Species: Rattus norvegicus
Database: Enrichr library DrugMatrix
Set type: genes differentially expressed in rat or human cells and tissues after a compound
Resource: https://ntp.niehs.nih.gov/drugmatrix/

Up-regulated or higher (316):
Grpel1, Nae1, Hikeshi, Phb2, Fah, Gda, Atp5f1c, Serpina10, Cmbl, Mrpl9, Scp2, Ephx2, Txndc12, Rnf5, Tmem97, Ugt2b15, Crb3, C4bpa, Acaa2, Cox14, Cyp2c6, Arl1, Cth, Il33, Slc10a1,
Slc38a4, Cd302, Pdia4, Timcc, Pnpt1, Cept1, Timm23, Akr7a3, Mcrip2, Mrps23, Sub1, Mtarc2, Pdcd2, Rnf139, Dstn, Ndufa10l1, Tmem256, Adi1, Med20, Gsta2, Rpl39, Upb1, Cyp1a2, Cavin3, Tmed2,
Klkb1, Cstb, Fmo5, Nherf1, Abcc3, Zfyve21, Acsl4, C2, Prodh1, Arf5, Stmp1, Lamp2, Mrps7, Selenof, Plaat3, Decr1, Auh, Tspan12, Tmt1a, Mtch2, Otc, Hadhb, Chchd3, Iah1, Echs1,
Ndufb8, Uqcc2, Cd14, Hsd17b10, Asgr2, Fdft1, Psme1, Rnd2, Itih3, Ube2b, Nqo1, Tubb4b, Akr1d1, Srsf11, Lias, Ftcd, Camk1, Tbca, Cfi, Bet1, Hpn, Echdc1, Fads1, Unc5a, Aadac,
Bola1, Pccb, Dusp7, Maob, Uox, Rnf128, Hprt1, Hacl1, Gstt3, Prdx4, Cebpa, Gadd45a, Baat, Gamt, Pbld1, Tmem134, Tm9sf1, Slco1a1, Idi1, Sccpdh, Mgat1, Reep6, Rps20, Vegfa, Nlrp6,
Gclm, RGD1564906, Pebp1, Dpyd, Gstm1, Gsta3, Adh1c, UGT1A6, Bsg, Slc27a2, Cyp3a23-3a1, Trap1, Gjb1, Isoc2b, Erlin1, Ephx1, Cbr4, Acsl1, Itih4, Tat, Fmo3, Atp5mc2, Ceacam1, Psmb7, Rab29, Pop5,
Cd99l2, Cyp2a2, Mrps33, Psma5, Ccdc126, Vtn, Ddc, Slc37a4, Fbp1, Ppm1a, Slc2a2, Gchfr, P4hb, Psma2, Txn1, Nipsnap1, Nme1, Echdc2, Ivd, Pgrmc1, Akr1c14, Ppa1, Sod1, Abcb11, Selenow,
Pyroxd2, Inmt, Mgmt, Pfdn5, Mdh2, Sc5d, Aox1, Tor1aip1, Canx, Macrod1, Thnsl2, Cyb5a, Ahcy, Tpsb2, Mmp14, Gnpnat1, Ppif, Ndufv2, Rpsa, Stap2, Rpl6, Selenoh, Ebp, Dram2, Haao,
RGD1565157, Ece1, Emc3, Serpina3m, Abhd14b, Nubp1, Ndufb11, Il1rap, Hspe1, Mcee, Gdi2, Mgst1, Pdk4, Atp5mc1, Lcat, Slc38a3, Pgcka1, Washc3, Apcs, Tm4sf4, Acaa1b, Msmo1, Hmgcr, Ube2g2, Mbl1,
Apoa1, Abcb6, Yrdc, Apoe, Psmb4, Fth1, G0s2, Kmo, Rab11a, Mvd, Hmgcs1, Snrnp25, Tmem218, Glyatl2, Igfbp2, Fads2, Mat1a, Hnrnpk, Srd5a1, Rps10, Cd63, Plg, Cyp1b1, Rab5if, Cnn3,
Fh, Calm3, Zfp36l1, Sar1b, Ppm1b, Cdh1, Uqcrc2, Cd1d1, Churc1, Sod2, Mvk, Gsr, Trappc6a, Slco2b1, Cmpk1, Cpeb4, Khk, Lamtor2, Tst, Sult1e1, Bri3, Amacr, Tmem14c, Lrp11, Alcam,
Bckdhb, Asgr1, Slc22a1, Acsm2, Suclg1, Copz2, Retsat, Hsd17b6, Cyp2e1, Cox7a2l, Tmem53, Slc19a2, Sigmar1, Jun, Manba, Tcea3, Rdh11, Dnaja2, Rps17, Comt, Sec11a, Nit2, Ca5a, Tmem205, Ebpl,
Cyp51, Rpl10, Mtarc1, Lage3, Rbp1, Prodh2, Psmb3, Acadl, Acox2, Prdx1, Hsd17b2, Use1, Sult2a1, Acss2, Dhrs1

Down-regulated or lower (284):
Cpt1a, Rps3a, Esd, Ppp1r3c, LOC366772, Cbs, Tmem50a, Chmp5, Adtrp, RT1-Da, Vdac3, Cideb, Ccdc47, Ca3, Crym, Ibsp, Hadh, Slc39a4, Stac3, Hmga2, Alas2, Sparc, Urah, Glul, Ppcs,
Osbpl9, Cpb2, Hmgb1, Cdk1, Icam1, Pcbp1, Stmn1, Adora3, Rida, Abhd2, Tob2, As3mt, Etfb, Slc22a18, Lipc, Mgat4b, Gys2, Mrps35, Gabarap, Tagln2, Cxxc5, Crot, Lhpp, Tln1, Mrpl16,
Stard10, RGD1563521, Abi1, Cp, LOC302085, Hspa8, Ttn, Osgin1, Trim28, Serpina3n, Lman1, Popdc2, Ran, Ppdpf, Hrg, Pts, Tars1, Papss2, Mrfap1, Rps6, Tcp1, Dgat2, Erp29, Eef2, Atp5f1a,
Ugp2, Sf3b2, Acadm, Dio1, Cops2, Pxmp4, Tardbp, Apoc1, Mrps5, Ddx1, Pck1, Hao2, Chkb, Notch2, Ccl6, Smad5, Id2, Mag, Gspt1, Apoa2, Gckr, Bzw1, Rdh16, Hspa5, Glod5,
Ifrd1, Atp5mf, Cidea, Apoa5, Psma1, Asic3, Uqcrh, Sert1, Cisd1, Rpl10a, Tlnrd1, Med1, Cyp2c22, Tpt1, Btg2, Ang, Hp, Nlgn2, Flna, Ssna1, Depp1, Gck, Cdv3l1, Gc, Nptxr,
Ndufb5, Sumo3, Hmgn1, Isca2, Bach1, Larp4b, Rack1, Pgap6, Serping1, Csrp1, Alb, Tmed9, RGD1309362, Eif5, Ghdc, Cela1, Tgoln2, Pttg1ip, Timm8a1, H1f0, Azgp1, Nme2, Fabp7, Anp32e, Gnb1,
Cdh17, Fos, Pgk1, Tyrobp, Slpi, Slc39a8, Rnase4, Msrb1, Mpst, LOC120101643, Avpr1a, Kynu, Gmfg, Acat1, Fam98a, Atp5mc3, Ldha, Cyp2c11, Fabp1, Tacr1, Mrpl42, Amfr, Banf1, Acta2, C3,
C1qb, Gnmt, Nptn, Rpl23, Shmt2, Rps19, Rps15, Mrpl30, Ldhal1, Sephs2, Pemt, Agt, Slc7a9, Son, Selenop, Stt3b, Abhd8, Fgb, Pc, Cd74, Snrpel1, Cyp3a18, Psmg1, Hmgb2, Chst10,
Pon1, Psmc4, St3gal6, Akr1a1, Cox7b, Mpp1, HSD3B, Zfand6, Ctsh, Phlda3, Rarres2, Gars1, Rps11, Slc34a2, Akap17a, Prph, Ltbp4, Guk1, Clta, Pabir1, Insig2, Fbl, Manf, Fbxo9, Os9,
Dynll1, Sts, LOC100910973, Tsku, Uba2, Zc3h15-ps3, Eef1b2, Pnp, Fam120a, Kctd6, Pxmp2, Cdkn1a, Plac8, Gbe1, Taldo1, Dynlt3, Pah, Gk, RGD1561181, Rpl29, Inhbe, Serpind1, LOC685548, Jchain, Smpd1,
Efr3a, Ndufb7, Rpl32, Tln2, Sdhb, Csad, Atp2b1, Vim, Fcna, Serpina3c, Ndufa3, G6pc1, Cxcl12, Macroh2a1, Map2k5, Lsm14a, Mrpl27, Fetub, Puf60, Nrep, Spp2, Pecr, Hmgn3, C1qc, Ptpn11,
Tmbim6, Aadat, Tmem150a, C13h1orf115, Tsc22d1, Cops6, Ces1c, Babam2, Clpx
